CPC006 HCC515 6H-BRD-K92301463-10.0
Homo sapiens, Enrichr library LINCS L1000 Chem Pert

Set type: genes differentially expressed after treatment with a drug or compound
Resource: https://clue.io/

Up-regulated or higher (39):
ABCA1 ABCA5 ABCB6 AMZ2 ANKRA2 AQP1 AURKA BCLAF1 CA4 CAPRIN1 CCND3 CCR9 CD44 CD86 CDC40 DICER1 DIPK2B EPHA3 ERAP1 FAIM FAM149B1 FGFR3 FN1 GPR22 HDAC6
HEMK1 HNF4G HOMER2 HSPH1 IDE IGHM KANSL1L MELK PMM2 PTK2B SYNGR3 TMCO1 UTP14A ZNF586

Down-regulated or lower (17):
L1CAM, ABCG1, CACNA1I, ABHD5, COPS7B, MFNG, TM4SF1, COPS8, SLC27A3, TP53BP1, GGCX, KCNJ16, IGFBP1, BTF3P11, L1TD1, ALMS1, ITGA8
